GAST
Homo sapiens, Harmonizome dataset LINCS L1000 CMAP CRISPR Knockout Consensus Signatures

gastrin. Gastrin is a hormone whose main function is to stimulate secretion of hydrochloric acid by the gastric mucosa, which results in gastrin formation inhibition. This hormone also acts as a mitogenic factor for gastrointestinal epithelial cells. Gastrin has two biologically active peptide forms, G34 and G17. [provided by RefSeq, Jul 2008] (NCBI Entrez Gene Database, 2520)

Link: https://ncbi.nlm.nih.gov/gene/2520
Set type: gene perturbation
Association: gene-gene associations by differential expression of gene A following perturbation of gene B
Measurement: gene expression by L1000 assay

Increased expression (250):
SSBP2, WDR7, EIF5A, DNAJA3, LCP1, CA2, GUSBP3, OPHN1, HNRNPL, CASP2, EIF2S3, IFI6, SERPINB5, LMO3, CHI3L1, NPIPB3, HSPB1, SLPI, ZNF160, NEBL, GABRP, ADM, TMEM45A, SCD5, TXNL4A,
FN1, GPM6B, TXNL1, ATP8B1, RGS4, ATP1A2, ZNF721, AUTS2, ARPP19, GBE1, TMEM47, LOX, PLP1, TCF7, SLC39A8, RCAN1, TPD52L1, MEN1, ALCAM, OXTR, ARID4A, PLIN2, SELL, PRR11, XIC,
DDX11, ADH1B, BPIFA1, RRAGA, GTF2H3, SSR3, DCLK1, LY6E, COX5A, CSTA, HAUS2, NUTF2, RHOBTB3, FOXD1, CKS2, EIF5, TWIST1, PCLAF, CDC42SE1, GPR37, MBD2, HSPA1A, ZMAT3, RCN2, ZNF611,
PFKFB3, MEOX2, GLIPR1, SERPINA3, SS18, VCL, FBXW12, PHLDA1, AK5, HBB, COL3A1, PPBP, NRN1, CYB5R2, DNTT, RELN, AK4, PLK1, DDX21, CYP1A2, NPY1R, PMP2, KRT1, MFAP3L, S100B,
DCHS1, PCSK1, MGMT, SLC43A3, LARS1, ATP2B4, DIP2A, EIF4EBP1, ANXA10, ACKR3, RFC2, IER3IP1, GATC, RAB14, TBCA, POLE3, PIGK, KLF9, CARHSP1, RANBP6, HNRNPH1, CD200, ABCA8, DMD, PPIB,
HEATR1, HAL, PPP3R1, CALCA, ARL6IP1, TENT5A, MAL, OSTF1, GTF2H2B, PDE4B, RPS27L, CYB5A, KLK10, CD36, RBM34, CBFB, ZIC1, TUBB2B, CLEC7A, TREM1, HOPX, HMOX2, STAT3, TCP1, XRCC2,
ZNF665, STK10, CYTL1, KHDRBS3, PLIN3, NREP, MAGT1, LRRC37A3, EHHADH, AP1S1, CIRBP, TTPAL, SERPINB9, SOX10, RFC5, NDRG2, AKIRIN1, CTNNB1, NAMPT, SPIN1, THEMIS2, TYRP1, SERPINB3, LY6D, VPS4B,
IFIT5, SCEL, NDUFB6, RCL1, BAALC, LRRN3, TAGLN2, XPO7, RNF125, PPP1R1A, GNAO1, PSMA7, CNN2, POLR2I, SSBP1, SELENOT, GAP43, TPGS2, PTPRE, HNRNPD, FXYD5, F3, PLPPR4, PHC3, CD52,
SRPX2, FLRT3, FGFR1, BUD23, RAB5IF, BMAL1, GAL, SLC38A2, CNOT7, DCSTAMP, AHNAK2, SMAGP, NDUFC1, XPNPEP1, FZD6, NRCAM, RBBP4, TFRC, AP1S2, SERPINA5, H2BC5, CEMIP, SOX4, MYO1B, ATP5F1C,
PSMD6, ANXA1, ATP6V1A, RAB8B, KIT, TFPI, IGLL1, ZNF652, POPDC3, SUSD4, IARS1, ARPC5L, DBN1, PNMA2, SCG5, ESRP1, SET, KLK5, CDH2, CFI, LAMA4, SARAF, PHACTR4, CRABP2, DIMT1

Decreased expression (249):
GNA11, RPS4Y1, TPSAB1, SPARCL1, CXCL9, NBL1, JCHAIN, FBLN1, TSPAN8, FABP1, AKAP8, KDM5D, TNFSF10, PDGFRA, ADAMDEC1, TBX3, TOX3, KRT18, CD74, PLAT, SERPINF1, HNMT, CEBPA, CRISPLD2, KRT20,
CCL5, SI, SQLE, SLC7A8, EIF1AY, LGALS3, HERPUD1, AKR7A2, JAG1, FCER1G, AOC1, HLA-DQA1, XCL1, SLC3A1, BASP1, ABCC4, CTSH, FUCA1, ARG2, LSS, DEFA5, MET, GPX2, PSMD3, OLFM4,
HMGCS1, PMP22, LIMA1, PDGFC, ARID1A, CHKB, RIN2, RNF19B, MGAM, GPX3, MXRA5, COL15A1, GPNMB, ALDH1A1, S100P, TST, C3, CLTC, ACE2, ROCK2, BRD4, SMPDL3A, TFF3, C1QB, TGM2,
COL4A5, HIC2, RNASE1, SLC25A1, BIK, CHIC2, ALDOB, DDAH1, SPRED2, PLAU, DHRS11, RALB, FASN, PCK1, RBM47, PLAAT4, CFB, GZMA, GLS, REG3A, SPATA20, CSNK1E, GSAP, KDELR3, KRT19,
A2M, PRKCZ, COPS7A, DAB2, ADIRF, EPS8, ADGRF5, LGALS2, PRR5, DUSP5, ASPH, ACSF2, ASPN, SERPINA1, CRYL1, ACSL5, RERE, CST3, BCAT2, DDX3Y, PLXNB2, CCL20, SFI1, SLC7A9, ZCCHC14,
VCAM1, ANXA4, SIRAL2, MTMR11, CAPG, TNS1, DNMBP, PTGER4, TAX1BP3, SOX13, C2, SCD, C1S, DPM3, HEPH, CAMKK2, ACSL4, FCGRT, BMP4, ORC1, RBPJ, C1QA, IDO1, PLAGL2, MEIS1,
S100A4, APOB, MEP1A, DACH1, PTK2, MXRA7, NXN, ZEB1, CHN2, TRPM4, CPA3, GCLC, ZBTB18, SPATS2L, DEFA6, ACSM3, GATA2, CXCL13, FGFR3, CAMK2N1, F13A1, APOBEC3B, LYZ, SLC26A3, CCL4,
CXCL10, S100A10, LTBP4, SELENOP, EIF3L, JUND, CXCL11, SLC25A4, PAGE4, RTN2, REG1B, PCYT2, CPVL, FZD5, CLCA1, REG1A, NUDT4, ABCB6, HLA-DPA1, TMEM176B, AGR2, PALM, TGFB1I1, AKR1B1, APOBEC3G,
MS4A3, GAS6, GPD1L, DHCR24, CD8A, FAAH, ACACA, SEPTIN10, PLPP1, MTCL1, ASRGL1, CSGALNACT1, SGMS1, ID1, YBX3, GJB1, GGT1, C1orf115, WT1, DPT, COL6A2, SH3BP4, SREBF2, APOM, GMPR,
ACO2, DMPK, MMP11, RAI14, CD46, TCEAL9, GZMK, STXBP2, PKN1, CD2, SVIL, NINJ2, NUPR1, SLCO4A1, RNF43, GSDME, TUG1, KRT8, CBX6, GIPC2, NAA40, ZBED4, NPC2, SLC24A3
